CPC003 HA1E 24H-strophantine octahydrate-10.0
Homo sapiens, Enrichr library LINCS L1000 Chem Pert

Set type: genes differentially expressed after treatment with a drug or compound
Resource: https://clue.io/

Up-regulated or higher (122):
- ZNF512B (zinc finger protein 512B)
- EGF (epidermal growth factor)
- MPIG6B (megakaryocyte and platelet inhibitory receptor G6b)
- SEC63 (SEC63 protein translocation regulator)
- ATXN10 (ataxin 10)
- ACO2 (aconitase 2)
- ANXA4 (annexin A4)
- DTNA (dystrobrevin alpha)
- NRIP3 (nuclear receptor interacting protein 3)
- LMCD1 (LIM and cysteine rich domains 1)
- AP2S1 (adaptor related protein complex 2 subunit sigma 1)
- HUNK (hormonally up-regulated Neu-associated kinase)
- SYK (spleen associated tyrosine kinase)
- FLAD1 (flavin adenine dinucleotide synthetase 1)
- CD44 (CD44 molecule (IN blood group))
- LHCGR (luteinizing hormone/choriogonadotropin receptor)
- UTP14A (UTP14A small subunit processome component)
- EN1 (engrailed homeobox 1)
- FTSJ3 (FtsJ RNA 2'-O-methyltransferase 3)
- ADRA1A (adrenoceptor alpha 1A)
- MYOZ2 (myozenin 2)
- KLC2 (kinesin light chain 2)
- CFH (complement factor H)
- ZNF16 (zinc finger protein 16)
- ARHGAP33 (Rho GTPase activating protein 33)
- CTTN (cortactin)
- AURKA (aurora kinase A)
- CCND2 (cyclin D2)
- HAVCR1 (hepatitis A virus cellular receptor 1)
- RAD50 (RAD50 double strand break repair protein)
- APOO (apolipoprotein O)
- CEP104 (centrosomal protein 104)
- MARS1 (methionyl-tRNA synthetase 1)
- ADCYAP1 (adenylate cyclase activating polypeptide 1)
- APAF1 (apoptotic peptidase activating factor 1)
- NRXN3 (neurexin 3)
- CEACAM21 (CEA cell adhesion molecule 21)
- BCKDK (branched chain keto acid dehydrogenase kinase)
- SERPINA6 (serpin family A member 6)
- ANKRD10 (ankyrin repeat domain 10)
- BCAR3 (BCAR3 adaptor protein, NSP family member)
- SHTN1 (shootin 1)
- OXSR1 (oxidative stress responsive kinase 1)
- RAD51C (RAD51 paralog C)
- ARHGAP28 (Rho GTPase activating protein 28)
- BCL10 (BCL10 immune signaling adaptor)
- IL16 (interleukin 16)
- TMT1A (thiol methyltransferase 1A)
- NRIP2 (nuclear receptor interacting protein 2)
- ERAP1 (endoplasmic reticulum aminopeptidase 1)
- CD8B (CD8 subunit beta)
- KANSL2 (KAT8 regulatory NSL complex subunit 2)
- BCL6 (BCL6 transcription repressor)
- JAK1 (Janus kinase 1)
- BAHCC1 (BAH domain and coiled-coil containing 1)
- EVL (Enah/Vasp-like)
- HGD (homogentisate 1,2-dioxygenase)
- NPAS1 (neuronal PAS domain protein 1)
- TMEM63A (transmembrane protein 63A)
- GAPDH (glyceraldehyde-3-phosphate dehydrogenase)
- HUS1 (HUS1 checkpoint clamp component)
- DR1 (down-regulator of transcription 1)
- MRPL24 (mitochondrial ribosomal protein L24)
- ITGB4 (integrin subunit beta 4)
- CCDC59 (coiled-coil domain containing 59)
- NPAS2 (neuronal PAS domain protein 2)
- KCNS3 (potassium voltage-gated channel modifier subfamily S member 3)
- SUB1 (SUB1 regulator of transcription)
- TGFB2 (transforming growth factor beta 2)
- E2F3 (E2F transcription factor 3)
- DHRS7 (dehydrogenase/reductase 7)
- TPI1 (triosephosphate isomerase 1)
- LOC100499177
- OTOF (otoferlin)
- LGALS3BP (galectin 3 binding protein)
- RBMS1 (RNA binding motif single stranded interacting protein 1)
- L1CAM (L1 cell adhesion molecule)
- KLHL26 (kelch like family member 26)
- CERS4 (ceramide synthase 4)
- ITGA2B (integrin subunit alpha 2b)
- HNF4G (hepatocyte nuclear factor 4 gamma)
- FRY (FRY microtubule binding protein)
- NEMP1 (nuclear envelope integral membrane protein 1)
- SYP (synaptophysin)
- DLX2 (distal-less homeobox 2)
- NARS2 (asparaginyl-tRNA synthetase 2, mitochondrial)
- DCTD (dCMP deaminase)
- PLCB3 (phospholipase C beta 3)
- TBC1D1 (TBC1 domain family member 1)
- EED (embryonic ectoderm development)
- SLC35A1 (solute carrier family 35 member A1)
- LAMB4 (laminin subunit beta 4)
- OGG1 (8-oxoguanine DNA glycosylase)
- PRKAG2 (protein kinase AMP-activated non-catalytic subunit gamma 2)
- MBNL1 (muscleblind like splicing regulator 1)
- TG (thyroglobulin)
- WASHC3 (WASH complex subunit 3)
- EMC7 (ER membrane protein complex subunit 7)
- AHCYL2 (adenosylhomocysteinase like 2)
- LOX (lysyl oxidase)
- ATOSB (atos homolog B)
- CH25H (cholesterol 25-hydroxylase)
- MLNR (motilin receptor)
- TRAM2 (translocation associated membrane protein 2)
- SLC26A1 (solute carrier family 26 member 1)
- IER3IP1 (immediate early response 3 interacting protein 1)
- RNF19B (ring finger protein 19B)
- PLPBP (pyridoxal phosphate binding protein)
- XPO7 (exportin 7)
- HEATR1 (HEAT repeat containing 1)
- CTBP1 (C-terminal binding protein 1)
- C6orf62 (chromosome 6 open reading frame 62)
- NABP1 (nucleic acid binding protein 1)
- CASP10 (caspase 10)
- BRD3OS (BRD3 opposite strand)
- C11orf71 (chromosome 11 open reading frame 71)
- ARHGAP35 (Rho GTPase activating protein 35)
- ZNF492 (zinc finger protein 492)
- PHKB (phosphorylase kinase regulatory subunit beta)
- RER1 (retention in endoplasmic reticulum sorting receptor 1)
- ADK (adenosine kinase)
- CYP46A1 (cytochrome P450 family 46 subfamily A member 1)

Down-regulated or lower (200):
ABCA2, ACAT1, ACKR1, ACOX3, ACSBG1, ADAM2, ADO, AGK, AHR, AICDA, AJAP1, AKAP1, AKAP10, AKR1C1, ALPK3, APOC4, APRT, ARHGAP11A, ARHGAP35, ARMH3, ARPP19, ASAP3, ASGR2, ASMT, ATP7A,
ATRAID, ATXN7L1, B3GALT1, BABAM2, BCAT2, BCLAF1, BLNK, BLOC1S1, BLVRA, BMP8B, BNC2, BRCA2, C9, CACNB1, CALM1, CALM3, CAMK2B, CAPN1, CAPNS1, CAPRIN1, CASP3, CBLL1, CBX8, CCHCR1, CCNL2,
CCT8L2, CCZ1, CD24, CD27, CD28, CD4, CD7, CD86, CDK13, CEACAM5, CEACAM6, CENPC, CEP135, CEP43, CEP97, CHD3, CHKA, CHM, CHRDL1, CLASP2, CLDN18, CLEC4M, CLEC5A, CLN3, CLXN,
CNPPD1, CNTNAP1, COL19A1, COL8A1, COX8A, CPSF1, CREB1, CRISP1, CROCCP3, CSF2RA, CSH1, CSNK2A1, CSPG4, CSTF1, CTAG2, CTSH, CYB5B, CYLD, CYP2E1, CYP2W1, CYP4B1, DAXX, DBR1, DCAF6, DCC,
DCK, DDX3X, DHRS2, DICER1, DNAJC22, DPH5, DRD1, DSCR4, DSP, DTNB, DYNC2LI1, EEF1D, EFNA4, EGFR, EID1, ELF4, ELK4, EML3, ENTPD2, ERBB2, ETHE1, EVA1B, FAS, FASTKD2, FBXO11,
FH, FOXG1, FOXO4, FXR1, GALR3, GDPD5, GET1, GFI1, GGA1, GH1, GNB5, GNG11, GPR65, GRN, GZMK, H2BC8, HAND2, HDGFL3, HDLBP, HEBP1, HESX1, HFE, HLF, HLTF, IFT122,
IL27RA, IL6, JUN, KDSR, KIT, LINC00652, LRRC41, LSR, LYRM1, MAN2B1, MAPKAPK2, MIR9-1HG, MNAT1, MUC1, NOSIP, NPEPL1, NPY4R, NR2C2, NR2E1, NT5DC2, NUP133, NUS1P3, OXCT1, PAPPA2, PECR,
PIK3R4, PLPP1, PLS1, PRB1, RAB27A, RAB3A, RECK, RETREG2, RNH1, RNMT, RPP38, SKIC2, SLC25A14, SLC75A1, SPAG7, STIMATE, STX4, STXBP2, SUGCT, TLE1, TLR4, TMED10, TP53BP1, TRIM2, UTP25
